BRD-K25982056
Homo sapiens, Harmonizome dataset LINCS L1000 CMAP Chemical Perturbation Consensus Signatures

Set type: small molecule perturbation
Association: gene-small molecule associations by differential expression of gene following small molecule perturbation
Measurement: gene expression by L1000 assay

Increased expression (254):
NCK2, MLNR, LPAR4, PRRC2C, FUS, DTX3, NRDE2, CRYBA4, ERC2, PDC, SEC31A, ATP8B3, RFPL1, SLC8B1, ASPHD1, FKRP, AMELX, GABRA5, DRD4, HBE1, LRP1B, ZNF471, DMP1, SGSM3, HSD11B2,
VIL1, ASB1, ZFP69B, OS9, PLA2G1B, CTDSP2, LAMB1, MAP1S, TMEFF1, DOT1L, SART3, GFPT2, R3HDM4, OPRK1, SGCG, GUCA1A, TSPAN2, LMO1, KCNJ4, KIAA0408, CDY1, MBTPS1, WNT10B, H2BC17, HCRTR1,
GRB14, LSG1, MINK1, SMR3A, PTPRR, NBEAL2, THAP9, CHRNB4, OPRD1, RTN4, ABHD4, TPR, IQGAP1, INSM1, OR3A1, ZNF440, MAGEA11, PIM1, LSM14B, BTNL2, ATP6AP1, DRD3, SSTR2, PDE6C, PAPOLB,
INKA2, EEIG1, RAB9BP1, PAQR5, FAM222B, PAIP2B, ALOX12B, MIEF1, DMWD, ARHGEF18, FBXO24, PLXNA3, ZNF674, SH3BGRL3, OCM2, SIX6, SEC14L1P1, KCNN4, DHFRP3, SLC25A22, RFPL1S, IMPDH1, PCYT1B, SOX3, PDE6H,
LRAT, GPR25, HPCAL1, COL2A1, ELOA, DNASE2B, PPY, COL5A3, GLRA1, SLC12A2, OMP, SYCE1L, ESRRB, GCGR, LY6H, CPA1, OAZ1, MMP16, HSP90B1, CBX4, PPY2P, CTPS1, KIAA0513, MAPK8IP1, TRIM15,
SLC4A3, TMSB15A, KPTN, SHANK1, HOXB8, HTR7, SEC13, DPYSL2, SYNE2, IMMT, MLLT1, NKX3-2, ZNF682, PFKFB4, B3GALT1, FAM131B, DAP3, ITPKB, SLC6A9, PCDHB8, LILRB5, IL17B, VENTXP1, P2RY4, YKT6,
LTB4R, SH3BP5, SMPD3, LEFTY1, SLC25A21, CACNA1C, ADGRB2, GPR173, YBX1, SLC5A12, OR10H2, HNRNPAB, ACE, MCHR1, PCDHA9, LZTR1, CRTC1, H2BC11, CRYBA2, GRB10, CLPS, CABP5, KRT76, ANKRD55, TTI1,
DGKA, KCNN1, KL, SREBF2, CTAGE11P, MGRN1, USP53, TNFAIP1, SMG7-AS1, NPPB, BPESC1, PRPH2, SLC25A42, NPBWR2, INHBE, BRINP3, HAPLN1, GAP43, ATXN7L3B, CACNA1I, ZNF41, DENND5B, CDIPT, AGBL3, SAGE1,
PCNX2, RXRG, SLC28A2, UNG, LDLR, SIN3B, DPYSL3, SCARB1, TAGLN2, GDI1, GALR2, FKBP1A, FEZF2, MAGEA4, SOX14, RORB, TMEM214, MYH9, HOXD3, PTTG2, GAL3ST1, FOXD3, FHOD1, ATP6V0C, CCAR2,
MEPE, NFATC2IP, TPH1, ARVCF, ADRA1B, APLP1, HCN4, CLSTN2, TMEM151B, ALG3, ZNF573, TAF7L, ARHGAP45, CMKLR2, DOC2A, CLCA3P, NAALAD2, INPP5K, OR2F2, NFE2, MC3R, PNLIP, EPRS1, CLC, SEC61A1,
SPMAP2, HAUS6, BAIAP2, LBX1

Decreased expression (228):
SPDEF, IFIT5, PRSS23, RARB, CDC14B, TRIM13, GATA2, RAB27A, ST6GALNAC2, CDH3, HERC6, C3, HEY1, GPER1, LYN, FMO3, GATA3, PAX8, ASMTL, ARHGEF5, KIT, IRF9, TRAK2, HDAC6, LPAR6,
ZCWPW1, NME5, AASDHPPT, CCN3, RTP4, IRF6, IFT88, NFAT5, ITGA8, DDX60, DYNLL1, ENTPD1, GPR183, BOLA1, IFIT3, MED18, RSRC1, IFNGR1, ATP7B, PTEN, IFIT1, BECN1, ZMYND10, TFAM, CXCL2,
PLN, FCER1A, PROS1, FGGY, SRI, SAMSN1, F7, RARRES2, TNFSF10, CGA, MMP7, IL33, CD38, ACVR2B, MRPL48, CSNK2A2, C2CD2, APOL6, CD86, CXCR6, CASP1, GPR18, MUC4, CNOT7, USP14,
RBKS, NNMT, BCL2L14, CYP7B1, MAPK9, BMI1, GM2A, CD48, BPIFA1, HERC3, IL7, RNASE6, MALT1, DNAAF1, PLPP1, LINC00339, LXN, PAX2, TSGA10, CDK8, STK17B, FMO4, SGK1, CEP57, USP20,
GPX1, SAT1, SCAF8, CD84, CCR5, PSG7, MIPEP, ENPP1, CTSH, CEACAM5, SIRT5, KRT5, CCL21, TSPAN1, CILP, CD53, APOBEC3G, FMO2, CSTA, XAF1, DIXDC1, PYROXD1, C3AR1, WFDC2, SLC66A2,
NUP155, MSRB2, LSM12, TMEM80, MFF, RELN, LDAF1, RRAGB, PBRM1, PCTP, SCD5, KPNA3, MEGF9, TRIM66, WSB1, ZNF124, ANAPC15, BTG3, DLGAP5, SNAI2, OGFRL1, AGTR1, AMOT, BBX, SLC16A6,
UFL1, RNF115, MUC5B, PIK3R1, MID1, RAB38, SP4, AOX1, GIMAP4, RPL38, HSPA2, CHST12, OAS2, MTF2, PEX7, DEPDC1, FUZ, ATP12A, GUCY1B1, ADCY9, STOML2, DHRS7B, AHR, GSTCD, CCL19,
CHST2, NUP133, VRK1, BANK1, ATP7A, CD19, NBAS, GATM, CCP110, CCL4, SAP18, ARL6IP5, CROT, CD69, CD163, EDNRA, NEK4, VWA5A, MET, HMGB1, PLSCR1, UGT2B28, CASQ2, FOS, UVRAG,
PTPRM, ABCB6, MAP3K8, NIPSNAP1, LST1, KRAS, SLF2, FBXL4, CSF2RB, SLC2A10, GMPR2, ZNF148, PSG2, GNAL, PARP2, BUB1, MS4A5, ERO1A, HBD, SERPINB3, MS4A1, PLGRKT, POLR1D, TNKS, RSAD2,
DMD, DNAH7, STEAP4
